# CPC020 VCAP 6H-BRD-A50774520-10.0

Organism: Homo sapiens
Source: Enrichr library LINCS L1000 Chem Pert
Set type: genes differentially expressed after treatment with a drug or compound
Resource: https://clue.io/

Up-regulated or higher (19):
- PTK2B (protein tyrosine kinase 2 beta)
- AMZ2 (archaelysin family metallopeptidase 2)
- HSPH1 (heat shock protein family H (Hsp110) member 1)
- MELK (maternal embryonic leucine zipper kinase)
- HSP90B1 (heat shock protein 90 beta family member 1)
- NREP (neuronal regeneration related protein)
- DICER1 (dicer 1, ribonuclease III)
- CD8B (CD8 subunit beta)
- AMT (aminomethyltransferase)
- EDA (ectodysplasin A)
- TMCO1 (transmembrane and coiled-coil domains 1)
- AAK1 (AP2 associated kinase 1)
- AKAP13 (A-kinase anchoring protein 13)
- NR2C2 (nuclear receptor subfamily 2 group C member 2)
- IGHM (immunoglobulin heavy constant mu)
- CCNL2 (cyclin L2)
- NR2E1 (nuclear receptor subfamily 2 group E member 1)
- ZNF586 (zinc finger protein 586)
- SYNGR3 (synaptogyrin 3)

Down-regulated or lower (3):
CDH17 FPR2 PTPRJ
